PLX4032 DB05238 human GSE24862 sample 2565
Homo sapiens, Enrichr library Drug Perturbations from GEO

Study: GSE24862
Set type: genes differentially expressed after treatment with a drug or compound
Resource: http://www.ncbi.nlm.nih.gov/geo/

Up-regulated or higher (226):
ABHD17B, ACAN, ACBD7, ADAM21, ADAMTS15, ADAMTS3, ADHFE1, AGO4, AGPAT4, AIF1L, AMOTL2, ANGPTL7, AOPEP, ARHGEF17, ARRDC3, ART4, ASPA, ATL1, ATOSA, B3GALT2, BBOX1, BCL2L11, BCL6, BEST1, BMF,
BORCS7, BRD8, C12orf60, C12orf76, C8orf44, CA14, CABLES1, CASTOR2, CAV2, CBLB, CCNG2, CDC23, CDC42EP4, CDKL2, CDKN2C, CHRNB1, CITED1, CITED2, CLIP4, CLN8, CNTN6, COL9A1, COX7B, CPED1, CPM,
CREB3L4, CRYAB, CSRNP3, CTLA4, CXCR4, DGLUCY, DHRS3, DIPK1C, DNAJB4, DNAJC1, DNAJC27, DSTNP2, DTNA, DUSP22, ERVK-4, ETFBKMT, FBN1, FBXL2, FBXO16, FGD6, FIGN, FLVCR2, FOXD3, FRMD3, GADD45B,
GALNT3, GASK1A, GDPD1, GMPR, GPR146, GPR151, GPS2, H3C6, HACD1, HAS2, HBP1, HMMR, ID1, ID2, ID3, IFT70B, IMMP2L, IRF4, KCNJ10, KCNJ13, KCNN2, KCTD11, KCTD7, KLHL24, KLRB1,
KRTAP21-1, LIMCH1, LINC00312, LINC00518, LINC01124, LMTK1, LOC100128288, LOC100130713, LOC100131170, LPAR4, LPIN2, LRRC37B, LRRN3, LRRTM4, LURAP1L, LYPD6, MAMDC2, MAP1A, MAP1LC3C, MARCKS, MATN2, MEGF9, MEIS1, MEIS2, MGC24103,
MID1, MIR15A, MLIP, MSL3B, MYORG, NAPEPLD, NCOA7, NNT, NOTCH1, NPY6RP, OR51A4, OR5M8, OR9A2, PAIP2B, PARP9, PCDH18, PCDHA10, PCDHB5, PDE5A, PDGFC, PDZRN3, PGM5P2, PHYH, PIK3R3, PLD1,
PLEKHA7, PLEKHF2, PLK2, PNPLA8, PNRC1, PPARGC1A, PPP1R12B, PRSS59P, PRUNE2, RAB27A, RALGPS2, RNF122, RNF144B, RTL9, S100A1, SALL2, SCN9A, SEMA6A, SERAC1, SESN1, SESN3, SETDB2, SHISAL1, SLAIN1, SLC17A5,
SLC2A12, SLC30A4, SLC46A3, SLITRK6, SMAD9, SMPX, SNORD116-20, SOX2, SOX4, SP140L, ST6GALNAC2, STAT2, STK32A, STRIP2, SUPT20HL2, SYDE2, TCF4, TCP11L2, TECPR2, TEK, TENT5C, TFAP2A, TFAP2A-AS1, TMEM117, TMOD1,
TMOD2, TMTC1, TOM1L2, TP53INP1, TPD52L1, TRAK1, TRIM2, TRIM54, TRPM3, TUBA1A, TUBB2B, TXLNB, UGT8, VEPH1, VLDLR, VXN, WDR31, YPEL2, ZBTB3, ZEB2, ZFYVE1, ZNF10, ZNF248, ZNF33A, ZNF608,
ZWILCH

Down-regulated or lower (374):
ACP7, ACTN2, ADAMTS6, ADM, AEN, AGMO, ALDH1A3, AMOTL1, ANGPTL1, ANKRD1, ANKS1A, ARAP3, ARC, AREG, ARHGAP25, ARHGAP40, ARHGAP6, ARHGEF11, ARHGEF2, ARRDC2, ASAP2, B4GALT5, B4GALT6, BHLHE40, BIN3,
BIN3-IT1, BRSK1, BYSL, C1QTNF3-AMACR, C2CD2, C2CD2L, C3orf52, C4orf50, CCN2, CD83, CDC14A, CDC42EP2, CDC42EP3, CDCA7, CDK6, CDKL1, CDKN1A, CEACAM1, CEMIP, CFAP161, CHST6, CHSY1, CLDN1, CNTRL, CREB5,
CSF2RA, CXXC5, CYP1A1, CYP24A1, DAGLA, DCSTAMP, DDIT4L, DDX21, DHX33, DIP2C, DKK1, DLX1, DLX2, DOK1, DUSP1, DUSP4, DUSP5, DUSP6, DUSP7, DYRK3, E2F5, EBF1, EBF3, EGR1, EGR2,
EGR3, ELK3, ELL2, EMP1, ENC1, EPHA2, ERRFI1, ETV1, ETV3, ETV4, ETV5, ETV6, EWSAT1, EXT1, FAM131B, FAM43A, FAM47A, FARP2, FAXC, FCRLB, FGF14, FHOD1, FJX1, FLI1, FLJ16171,
FLJ44896, FMNL3, FOSB, FOSL1, FRMD4A, FRMD8, FZD7, GAGE1, GAL3ST1, GAS6, GDF15, GEM, GJB1, GLI2, GLRX, GLS, GRAP2, GRPEL1, GSKIP, GTPBP2, HBEGF, HEG1, HES1, HIPK2, HK2,
HMGA2, HOXB2, HR, HRH2, HSPA7, ICAM1, IER2, IER3, IL11, IL1RAP, IL7R, INPP5F, INTS9, ISG20L2, ITGA5, JAG1, JCAD, KBTBD2, KCNA2, KCNC4, KCTD5, KDM7A, KLF10, KLF4, KRTAP20-1,
L3MBTL3, LAMA4, LDLR, LEF1, LETM2, LIF, LILRA2, LIMK1, LINC00326, LINC01366, LINC02915, LOC100288814, LOC100509780, LOC220077, LOC440313, LOC441178, LONRF2, LONRF3, LPAL2, LPAR6, LRATD2, LRP12, LRP8, LYAR, M1AP,
MAFF, MAGEB1, MAGEL2, MAML3, MAP2K3, MAP3K1, MAP3K5, MARS2, MCL1, MFSD2A, MGLL, MIDN, MIR192, MIR221, MIR622, MIRLET7E, MOK, MOSMO, MRGPRX4, MRPS6, MYC, MYEOV, NDRG1, NFATC2, NFKBIE,
NFKBIZ, NIFK, NIP7, NOG, NOP16, NOP2, NR4A1, NR4A2, NRROS, NRXN3, OAS3, OR5L1, OSR1, PALM2AKAP2, PAX8-AS1, PDGFA, PDZD2, PER2, PFKFB4, PHC2, PHLDA1, PIM3, PLPP3, PMAIP1, PNMT,
PNP, POLR1B, POLR1G, PPARGC1B, PPP1R18, PRAG1, PREX1, PRMT2IP, PROX1, PRTG, PTPN12, PXYLP1, RAP1GAP2, RAPGEF5, RARA, RASA3, RASSF3, RASSF5, RBM18, RFPL4B, RGS4, RIPK4, RIPOR2, RND3, RNF145,
RNF157, RPIA, RRS1, RYBP, SACK1G, SAMD4A, SEMA4C, SEMA7A, SERPINB2, SERPINB8, SERPINE1, SGK1, SH2B3, SH3PXD2A, SHISA2, SINHCAF, SLC16A6, SLC20A1, SLC27A3, SLC2A14, SLC2A3, SLC35F2, SLC35G1, SLC35G2, SLC43A3,
SLC4A7, SLC5A3, SMAGP, SMTN, SMURF2, SNAI1, SNORA13, SNORA21, SNORA3B, SNORA69, SNORA70C, SNORA71B, SNORA74A, SNORA75, SNORA9, SNORD116-2, SNORD116-6, SNORD12C, SNORD14E, SNORD42B, SNORD51, SNORD6, SNORD75, SNORD78, SNORD82,
SNRPB2, SP6, SPATA13, SPRED1, SPRED2, SPRY1, SPRY2, SPRY4, SSH1, ST3GAL1, ST3GAL5, ST3GAL6, ST8SIA5, STARD4, STARD8, STC1, STK10, STK17A, SUCNR1, SWAP70, SYT6, TAF1A, TBC1D10A, TBC1D30, TBX3,
TBXAS1, TFAP2C, TFAP4, TFB2M, TGFA, THBS2, TIAM2, TIPARP, TLR1, TLR4, TM4SF1, TMEM164, TMEM170A, TMEM87B, TNFAIP2, TNFAIP3, TNFRSF10B, TNFRSF12A, TRAF1, TRAF4, TRIB1, TRIB2, TRIB3, TRIM51, TRIM8,
TSPAN5, TTC39C, UBALD2, UBASH3B, UCN2, URB2, VEGFA, WDFY2, WDR3, WDR43, WNK4, WT1, WWTR1, XCL2, YRDC, ZBTB21, ZC3H13, ZC3H8, ZCCHC24, ZFP36L2, ZFPM2, ZNF485, ZNF737, ZNF860
